Organism: Homo sapiens
Source: KEA3, L1000FWD kinase drug targets library
Content: genes that change under drugs that target the kinase (L1000)

Genes (397):
A2M, ABCC3, ABHD10, ABLIM1, ACKR3, ACOX2, ACSL1, ACSL5, ADAM19, ADAM28, ADIPOQ, AHNAK, AKR1B10, AKR1C1, AKR1C2, AKR1C3, ALDH3A1, ALDH7A1, ANPEP, AOC1, APLP2, AQP3, ARHGAP29, ARHGEF2, ATF3,
ATF5, AUTS2, BAMBI, BCL6, BEX4, BLVRB, BTG1, C2, CALM1, CALML4, CASP7, CAV1, CBLB, CCDC86, CCL17, CCND1, CCNE2, CCNG2, CCNI, CD24, CD320, CD4, CD52, CD79B, CDC25A,
CDC42, CENPE, CGRRF1, CLC, CLDN10, CLDN3, CLEC4A, CLPX, CNNM3, CNPY3, COL13A1, COL18A1, COL1A2, COL4A2, COL5A2, COL6A1, COX5A, CPPED1, CREB1, CREB3L1, CRIM1, CRIP1, CRYAB, CRYBG1, CSTA,
CTBP2, CTNNAL1, CTPS1, CUX1, CUX2, CXCL13, CXCL14, CXCL2, CXCL5, CYB5A, CYP1B1, CYP4B1, DAAM1, DEFB1, DHCR24, DKK1, DLG5, DMTF1, DNAJB2, DNMBP, DST, DSTN, DUSP3, DUSP4, DUSP6,
EFEMP1, EGFR, EIF1AY, EIF4EBP1, EMC2, EMP1, ENAH, ENC1, ENO3, EPCAM, ERBB4, ERGIC2, ETV1, EZR, F13A1, F2RL1, FADS3, FAM171A1, FBN2, FBP1, FCGR1BP, FHL1, FOSL1, FST, FSTL1,
FXYD1, FZD6, GABBR2, GADD45B, GAMT, GCLM, GLA, GLS2, GNAL, GNAS, GPM6A, GPX2, GRWD1, GSTA1, GTPBP8, GYG1, H1-10, HAMP, HBB, HBEGF, HERC5, HERC6, HES1, HEY1, HK2,
HLA-DQA1, HMG20B, HMGA1, HMGCS1, HMOX1, HNRNPA3, HOXB2, HSP90AA1, HSPH1, ICAM1, IDS, IFI27, IFI44, IFI44L, IFI6, IFIT1, IFRD1, IFT57, IGF2BP3, IGFBP2, IGFBP4, IGFBP6, IGHD, IGKC, IKBKE,
IL1R1, ISG15, ITGB5, ITPR1, KDM4B, KHNYN, KIAA0753, KLF10, KLF2, KLF9, KLHL21, KLK11, KRT14, KRT17, KRT6B, KYNU, L1CAM, LAPTM5, LBH, LBR, LDHB, LDLR, LGALS3BP, MANSC1, MAOB,
MAP2K3, MAP3K8, MAPT, MATN2, MCAM, MCL1, MEIS1, MET, MFAP5, MFHAS1, MME, MMP1, MMP12, MMP7, MORC2, MPP1, MREG, MRTFB, MSLN, MSX1, MT1F, MUC1, MX1, MXRA7, MYB,
MYBL1, MYLK, MYO10, MYOF, NAMPT, NAT1, NDNF, NEDD9, NELL2, NET1, NEU1, NIBAN1, NINJ1, NOL3, NPDC1, NPTX1, NPTX2, NQO1, NQO2, NRCAM, NRIP1, NRN1, NRXN2, OAS2, OBSL1,
ODC1, OLFM4, OPLAH, ORC6, P3H2, P4HTM, PABPC4, PADI2, PAGE4, PALLD, PAWR, PCBP1, PCP4, PCSK5, PCSK6, PDE4B, PDGFC, PDGFD, PDGFRA, PDLIM1, PDXK, PDZK1, PDZK1IP1, PEBP1, PEG3,
PELI1, PGGHG, PHLDA1, PIP, PKIA, PLEKHB1, PLIN1, PLPP3, PMM2, PNMA8A, POLG2, PON2, PRKAR2B, PRKCI, PRNP, PRR7, PSAP, PTGDS, PTHLH, PTP4A2, PTP4A3, PTPN2, PTX3, PVALB, PYCARD,
QPCT, RAB11FIP1, RAB15, RAD51C, RAP2A, RARRES2, RBM3, RBM47, REEP1, RGS4, RHOB, RHOF, RNF167, RPL35, RPS5, RRP12, RTN2, S100A14, S100A8, S100P, SCG2, SELENOW, SEMA4C, SEPTIN6, SERPINE1,
SFN, SFRP1, SFTPA2, SFTPB, SH3BGRL, SLC16A1, SLC1A4, SLC20A1, SLC35F2, SLC35G2, SLC38A1, SLC38A6, SLC39A6, SLPI, SMURF2, SNN, SOD2, SPAG4, SPON2, SPRY4, SRD5A1, SRPX, SSR4, ST3GAL6, STAT1,
STC1, STX1A, SUN1, SVIL, SYT1, TAGLN, TCFL5, TENT5C, TGFB1, TGFB2, THSD7A, TIMP3, TM9SF3, TMEM135, TMEM14A, TMEM158, TMEM255A, TMF1, TMX4, TNFAIP2, TNFAIP8, TNS3, TOX3, TP53TG1, TPD52L1,
TPM1, TRD, TRO, TSPAN5, TTC39A, TXN, TXNIP, TXNRD1, WASF3, WDR13, WDR19, WNT5A, WSB1, WT1, YBX1, YES1, YTHDF1, ZC3H12A, ZFAND5, ZKSCAN1, ZNF12, ZNF91

Set: MAP2K1.MAP2K2 LJP002 MDAMB231 24H:BRD-K12343256-001-01-4:0.08
